# CPC006 PC3 6H-curcubitacin i-10.0

Organism: Homo sapiens
Source: Enrichr library LINCS L1000 Chem Pert
Set type: genes differentially expressed after treatment with a drug or compound
Resource: https://clue.io/

Up-regulated or higher (98):
AP2S1, CCDC86, AVEN, UBQLN2, C11ORF48, HAVCR1, CAPRIN1, HEMK1, DTNA, TAF1A, FAM234B, MACROH2A1, TAF4, CA14, FOSL2, RAD50, MNAT1, DICER1, ARHGAP12, ITGA4, HOMER2, HSPH1, ANO2, CCND2, FUT1,
CEP76, CAPN1, DCTD, RFPL2, NPAT, APOE, FOXC2, KIF5C, PTK2B, BCL10, LAP3, BAX, PSMB5, ZXDB, ANP32A, ZWINT, ENDOU, NOX4, CDH3, MAIP1, IFI44L, GAA, GPR22, DDX52, TCERG1,
EPOR, FMO2, MELK, DPT, MIS18A, NPM1, CRY2, COL1A1, UBE2C, UGDH, CNPY4, IL17RC, CDHR1, ZNF586, STX1A, CBLL1, EMILIN1, FBXL12, BNC2, TP53, HSD17B11, CCL25, HRC, WASHC3, IFNA2,
ANO1, WWC2, TMEM97, GNAI3, ERLIN1, BCAT2, DCAF10, CDC42EP1, ADH5, C2CD5, PAGR1, ELAVL1, DKFZP434A062, COL8A2, IGHM, JUN, PLXNA1, REEP5, ATP2B1, HEY1, DNAH9, CACNG5, ASRGL1

Down-regulated or lower (48):
- ABCC6 (ATP binding cassette subfamily C member 6)
- ACSBG1 (acyl-CoA synthetase bubblegum family member 1)
- ACTR5 (actin related protein 5)
- ALOX5AP (arachidonate 5-lipoxygenase activating protein)
- AMACR (alpha-methylacyl-CoA racemase)
- ANO10 (anoctamin 10)
- ARHGAP33 (Rho GTPase activating protein 33)
- ASAP3 (ArfGAP with SH3 domain, ankyrin repeat and PH domain 3)
- ASGR2 (asialoglycoprotein receptor 2)
- ASIC2 (acid sensing ion channel subunit 2)
- ATF1 (activating transcription factor 1)
- ATRX (ATRX chromatin remodeler)
- AURKA (aurora kinase A)
- BHLHE40 (basic helix-loop-helix family member e40)
- BNIP3 (BCL2 interacting protein 3)
- BTBD7 (BTB domain containing 7)
- CAMLG (calcium modulating ligand)
- CCL5 (C-C motif chemokine ligand 5)
- CCNC (cyclin C)
- CNOT4 (CCR4-NOT transcription complex subunit 4)
- COBLL1 (cordon-bleu WH2 repeat protein like 1)
- COPB2 (coat protein complex I subunit beta 2)
- CPNE6 (copine 6)
- CPOX (coproporphyrinogen oxidase)
- DDX3X (DEAD-box helicase 3 X-linked)
- DPF2 (double PHD fingers 2)
- DSG2 (desmoglein 2)
- EHMT1 (euchromatic histone lysine methyltransferase 1)
- EXOSC2 (exosome component 2)
- FDFT1 (farnesyl-diphosphate farnesyltransferase 1)
- FOXK2 (forkhead box K2)
- H4C4 (H4 clustered histone 4)
- HBB (hemoglobin subunit beta)
- HLA-DMA (major histocompatibility complex, class II, DM alpha)
- HNRNPH3 (heterogeneous nuclear ribonucleoprotein H3)
- LINC01565 (long independently transcribed non-coding RNA 1565)
- LPGAT1 (lysophosphatidylglycerol acyltransferase 1)
- MAPKAPK2 (MAPK activated protein kinase 2)
- PPIL2 (peptidylprolyl isomerase like 2)
- RFX5 (regulatory factor X5)
- RUVBL1 (RuvB like AAA ATPase 1)
- RXYLT1 (ribitol xylosyltransferase 1)
- SH3BP5 (SH3 domain binding protein 5)
- STAT3 (signal transducer and activator of transcription 3)
- STAT5B (signal transducer and activator of transcription 5B)
- TARBP1 (tRNA guanosine 2 -O-methyltransferase TARBP1)
- TNIP1 (TNFAIP3 interacting protein 1)
- YRDC (yrdC N6-threonylcarbamoyltransferase domain containing)
